Gene list: GSE139016 0 V 2 DISULFIRAM HUMAN
Species: Homo sapiens
Database: Enrichr library RummaGEO DrugPerturbations 2025
Study: GSE139016
Set type: genes differentially expressed after treatment with a drug or compound
Resource: https://rummageo.com/

Up-regulated or higher (81):
AGPAT1, APOL2, AQP3, ARB2A, ARHGEF1, ART3, BBS10, BDKRB2, C3, CASTOR2, CCN5, CD276, CHPF2, CLCF1, CLDN4, CMTM3, COLEC12, CXCL11, DDR1, DNPEP, DYNLT3, FAM20C, FAM3C, FBXO32, FGFBP1,
FGFBP2, FGFRL1, GPR20, GUCY1A2, H2BC9, INF2, IRF1, ITM2C, JUP, KCNN4, L1CAM, LCN2, LEPROT, LGALS9C, LRFN3, MAGED4, MDFIC, MMP2, MORF4L2, NCSTN, NINJ1, ORMDL3, OS9, PAEP, PHLDA1,
PLEKHA6, PRICKLE1, RAB43, RASGRP3, RGCC, RRAD, S100A10, SEMA3C, SKAP2, SLC14A1, SLC22A23, SLC2A5, SNN, SNTB1, SORBS3, SOX9, SPPL3, SPRY2, SSBP2, SUN2, TENT5B, TFAP2C, TM4SF1, TNFRSF11B, TSC22D1,
TSC22D4, WFS1, YWHAZ, ZFAND5, ZNF395, ZNF608

Down-regulated or lower (156):
ACP7, ACTN3, ADCY4, ADGRB1, AGAP2, ARHGAP9, ARHGEF26, ASPNAT, BACE2, BHLHE23, C7orf57, CASKIN1, CCDC181, CCDC91, CCNA1, CCNO, CD163L1, CD70, CHST13, CHST2, CHST8, CNKSR2, COCH, COL1A1, COL2A1,
CRYZL2P-SEC16B, CTBP2, CUBN, CYFIP2, DHH, DLL1, DR1, DUSP9, EFHD1, EN2, EPHA8, EPHB1, F12, FA2H, FAF1, FAM43B, FEZF1, GALNT14, GALNT15, GATA5, GLB1L3, GLDC, GSR, GSX2, HBA1,
HBA2, HDGFL1, HES6, HES7, HEYL, HLA-DRB3, HMX3, HOXC8, HS6ST2, IGFBPL1, IL9R, INHBB, IRS4, IVNS1ABP, KATNB1, KCNQ2, KCTD12, KISS1R, KREMEN2, LBX1, LOC102724560, LRRC26, LYN, MAFA, MAP6,
MATK, MBD4, MED12L, MERTK, MMP1, MORC4, MSI1, MUC7, NALF2, NAP1L3, NKD1, NPTXR, NRCAM, NRIP3, NRXN1, NUP43, OCA2, OGDHL, OLIG2, ONECUT3, PALM3, PAX2, PCOLCE2, PCYT1B, PDZD4,
PHF21B, PLEKHH1, POSTN, PPM1L, PPP1CB, PRR35, PSAT1, RAB29, RAC2, RARRES1, RHOU, RINL, RND2, RTN4RL2, SACK1H, SCN9A, SERBP1, SERPINH1, SHC3, SHISA8, SLC10A4, SLC39A8, SLC47A1, SMKR1, SMPDL3B,
SOX8, SP8, SP9, SRRM3, SSX1, ST14, ST6GAL1, STEAP1, STK17A, STOX2, SUSD5, SYNGR3, TBC1D30, TBX2, TCF15, THSD1, TLL2, TMED5, TMEM54, TRABD2A, TRIM7, TRIM9, TYSND1, UAP1, UBA2,
UBE2E2, UCHL1, WDR90, WNT1, WNT2, XYLT1
